Set: MGS1016 Murine C2C12 myotube 24h diff E1A dedifferentiation induction YH47 mutant v control GSE28457
Species: Mus musculus
Database: Enrichr library SysMyo Muscle Gene Sets
Study: GSE28457
Set type: genes differentially expressed in disease samples or models against controls
Resource: http://sys-myo.rhcloud.com/

Down-regulated or lower (210):
Cthrc1, Gas6, Arhgap5, Rgs2, Rhod, Mmel1, Ets2, Vcf1, Crym, Usp2, Mmp15, Cd80, Adamts4, Mmd, Bex1, Trib1, Padi3, Sh3pxd2b, Rrad, Mtcl1, Igfbp4, Itm2a, Cavin2, Ccdc86, Flnc,
Frmpd1, Grem1, Dcn, Ehd4, Ankrd33b, Arpp21, Cd53, Lims1, Crct1, St3gal5, Mlf1, AI467606, Nfil3, Tac4, Hk1, Plat, Six1, Mylip, Zfp622, Cited2, Map7d1, Irf2bpl, Alox5, Phlda1, Myo10,
Adamts5, Adamts1, Ccn3, Sbk1, Foxs1, Traf4, Arl4c, Gltp, Rgma, Rgmb, Rbm24, Il33, Thbd, Stac3, Itgb6, Inppl1, Cspg4, Foxc1, Fzd7, Dusp18, Olfml2b, Olfml3, Pnma8b, Cyfip2, Crip2, Wipi1,
Nr1d1, Cdk5r1, Nans, Afg2a, Pitx3, Ccnd1, Snai2, Map2k3, Actn2, Id3, Chrnd, Ptpn21, Gpt2, Acvr1, Thbs1, Ube2d1, Fam110a, Plpp3, Dpysl3, Slc29a1, Cth, Pde2a, Prkg1, Ly6a, Wfs1,
Rcc2, Abhd17b, Tmem86a, Pde4b, Irx3, Tbx15, Mmp14, Asb11, Dipk2a, Sema4c, Sema5a, Col6a3, AI464131, Rgs14, Cdkn1a, Dynap, Trappc3, Tnfaip3, Fhod3, Nid2, 4930512H18Rik, Plxna2, Hoatz, Daam2, Fgf21,
Lrrc17, Chchd10, Mef2a, Rap2b, 9230114K14Rik, Has2, Tob1, Ccl5, Fam107a, Prkar2b, Areg, Pip4p2, Tmem119, Zfp503, Mrgprf, Ppp1r37, Ampd3, Adgrg1, Olfm1, Zyx, Gem, Erbb3, Ccl8, Sorbs1, Notch1,
Cxxc5, Tor3a, 2900026A02Rik, Htr1b, Ifit1, Padi4, Atp6v0d2, Fgf9, Slco3a1, Cfap20, Arhgap6, Pdpn, Cd82, Rin1, Kcnn4, Thbs2, Resf1, Dlgap4, Serpinb9b, Btbd17, Ppargc1b, Six4, Vasp, Aqp5, Vash2,
E2f8, Gas1, Chsy1, Nfic, Dact1, Ptgs1, Dusp14, Plin2, Gpsm2, Sh3bp2, Scrib, Eps8, Igfbp3, Nid1, Il12a, Gprc5b, B4galt5, Asf1b, Socs6, Fam171a2, P2ry2, Tspyl5, Pdp1, Ell2, Klhl5,
Id2, Dusp2, Smim5, Kcnk2, Pstpip2, Mymx, Syt13, Tas1r1, Obsl1
